Organism: Homo sapiens
Source: Harmonizome dataset LINCS L1000 CMAP Chemical Perturbation Consensus Signatures
Set type: small molecule perturbation
Association: gene-small molecule associations by differential expression of gene following small molecule perturbation
Measurement: gene expression by L1000 assay

Increased expression (1):
GPER1

Decreased expression (1):
- TUBB6 (tubulin beta 6 class V)

Gene list: BRD-K40182918
